Organism: Homo sapiens
Source: Enrichr library LINCS L1000 Chem Pert
Set type: genes differentially expressed after treatment with a drug or compound
Resource: https://clue.io/

Up-regulated or higher (19):
- LIG3 (DNA ligase 3)
- ATP6V0C (ATPase H+ transporting V0 subunit c)
- GUCY1B2 (guanylate cyclase 1 soluble subunit beta 2 (pseudogene))
- CALY (calcyon neuron specific vesicular protein)
- GUCY1B1 (guanylate cyclase 1 soluble subunit beta 1)
- FCGR2C (Fc gamma receptor IIc (gene/pseudogene))
- ALDH6A1 (aldehyde dehydrogenase 6 family member A1)
- CORO1A (coronin 1A)
- PRSS23 (serine protease 23)
- PRKAR1A (protein kinase cAMP-dependent type I regulatory subunit alpha)
- ZWINT (ZW10 interacting kinetochore protein)
- AP2S1 (adaptor related protein complex 2 subunit sigma 1)
- NUP153 (nucleoporin 153)
- CDHR1 (cadherin related family member 1)
- SOX11 (SRY-box transcription factor 11)
- ABCB6 (ATP binding cassette subfamily B member 6 (LAN blood group))
- LRPAP1 (LDL receptor related protein associated protein 1)
- PKLR (pyruvate kinase L/R)
- C6orf47 (chromosome 6 open reading frame 47)

Down-regulated or lower (12):
ECPAS SOS2 SLC19A4P P4HA2 COX7B TAF1A TIMELESS EI24 BBIP1 RFC2 RAD50 EYA2

Gene list: CPC003 PC3 6H-podofilox-10.0
